Organism: Homo sapiens
Source: Enrichr library LINCS L1000 Chem Pert
Set type: genes differentially expressed after treatment with a drug or compound
Resource: https://clue.io/

Up-regulated or higher (65):
- IFI6 (interferon alpha inducible protein 6)
- SEL1L3 (SEL1L family member 3)
- PLCB4 (phospholipase C beta 4)
- CLDN10 (claudin 10)
- PAM (peptidylglycine alpha-amidating monooxygenase)
- MAN2B1 (mannosidase alpha class 2B member 1)
- GNG12 (G protein subunit gamma 12)
- CHGB (chromogranin B)
- PLS1 (plastin 1)
- ABLIM1 (actin binding LIM protein 1)
- TKT (transketolase)
- LPL (lipoprotein lipase)
- CYBB (cytochrome b-245 beta chain)
- MLF1 (myeloid leukemia factor 1)
- ALDH5A1 (aldehyde dehydrogenase 5 family member A1)
- COQ8A (coenzyme Q8A)
- PECR (peroxisomal trans-2-enoyl-CoA reductase)
- TIMP3 (TIMP metallopeptidase inhibitor 3)
- LDOC1 (LDOC1 regulator of NFKB signaling)
- G0S2 (G0/G1 switch 2)
- GPM6A (glycoprotein M6A)
- RBP1 (retinol binding protein 1)
- SLC26A2 (solute carrier family 26 member 2)
- BBX (BBX high mobility group box domain containing)
- COL9A3 (collagen type IX alpha 3 chain)
- PHACTR1 (phosphatase and actin regulator 1)
- CHI3L2 (chitinase 3 like 2)
- PSMD1 (proteasome 26S subunit, non-ATPase 1)
- GMDS (GDP-mannose 4,6-dehydratase)
- MGLL (monoglyceride lipase)
- GUSBP3 (GUSB pseudogene 3)
- MAOA (monoamine oxidase A)
- CHRDL1 (chordin like 1)
- TPM2 (tropomyosin 2)
- SERPINE2 (serpin family E member 2)
- ANKRD36B (ankyrin repeat domain 36B)
- FOLR1 (folate receptor alpha)
- DENND2D (DENN domain containing 2D)
- ACOX2 (acyl-CoA oxidase 2)
- NR1H2 (nuclear receptor subfamily 1 group H member 2)
- NME1 (NME/NM23 nucleoside diphosphate kinase 1)
- FKBP1A (FKBP prolyl isomerase 1A)
- KRT8 (keratin 8)
- AK1 (adenylate kinase 1)
- GRIA2 (glutamate ionotropic receptor AMPA type subunit 2)
- KRT18 (keratin 18)
- ATP2B1 (ATPase plasma membrane Ca2+ transporting 1)
- SKIC2 (SKI2 subunit of superkiller complex)
- LTA4H (leukotriene A4 hydrolase)
- PRKCB (protein kinase C beta)
- CSTB (cystatin B)
- OAT (ornithine aminotransferase)
- ATP2B4 (ATPase plasma membrane Ca2+ transporting 4)
- METRN (meteorin, glial cell differentiation regulator)
- NKTR (natural killer cell triggering receptor)
- BEX1 (brain expressed X-linked 1)
- EIF2S3 (eukaryotic translation initiation factor 2 subunit gamma)
- CD47 (CD47 molecule)
- THBS4 (thrombospondin 4)
- EIF5A (eukaryotic translation initiation factor 5A)
- ALDH3A2 (aldehyde dehydrogenase 3 family member A2)
- LTBP3 (latent transforming growth factor beta binding protein 3)
- EPCAM (epithelial cell adhesion molecule)
- SLC4A4 (solute carrier family 4 member 4)
- TTC3 (tetratricopeptide repeat domain 3)

Down-regulated or lower (112):
BASP1, RND3, IFRD1, FBXL12, CAV1, GOLT1B, FBXL14, MARCKS, CCNG2, GATA2, SLC30A1, GADD45B, CDCA4, ZNF232, SLC38A2, SLC19A2, GADD45A, SOCS1, CDC25A, CLP1, RPP38, ZFAND5, ETS2, MAFF, SASH1,
TNFRSF21, PTGER4, BTG1, TIPARP, KLF10, IER5, GDF15, DDIT4, ISG20L2, BCL10, PLAGL2, CANT1, NET1, MAFB, SLC3A2, KLF4, KRT15, XBP1, TSC22D2, DUSP1, MYC, ATF4, TFAP2A, TFAP2C, CDK5R1,
FBXO5, NUP153, AURKA, HSPA6, CHSY1, CDKN1B, CEBPG, CDKN2AIP, FEM1B, KDM2A, STC2, PMAIP1, NEDD9, MED17, DLX2, CITED2, ADM, MAT2A, PEG10, CEBPB, SERTAD3, ADAMTS5, BIRC3, CEBPA, CEBPD,
TBCC, GATA6, CHAC1, MCL1, DDX28, GAS1, FASTKD5, HERPUD1, DNAJB1, MIS12, SGK1, ADO, TBX3, HILPDA, EIF5, HNMT, NFIL3, MAL, AMOTL2, WEE1, BAMBI, PLPP1, MIEF1, HMOX1, HES1,
CDKN1C, RBM15, TOB2, NFKBIA, SNAI2, ZFP36L2, KLHL9, NCK1, TSC22D3, AFG2B, LRIF1, CCNE2

Gene set: LJP006 LNCAP 3H-alvocidib-1.11
